BRD-A18411371_2-[(chloroacetyl)(3-chlorophenyl)amino]-N-cyclohexyl-2-(4-methoxyphenyl)acetamide_A549_6.0_h_10.0_um
Homo sapiens, Harmonizome dataset LINCS L1000 CMAP Signatures of Differentially Expressed Genes for Small Molecules

Set type: small molecule perturbation
Association: gene-small molecule associations by differential expression of gene following small molecule perturbation
Measurement: gene expression by L1000 assay

Increased expression (100):
- 1060P11.3
- A2M (alpha-2-macroglobulin)
- ARG2 (arginase 2)
- ATF3 (activating transcription factor 3)
- BHLHE41 (basic helix-loop-helix family member e41)
- BNIP3L (BCL2 interacting protein 3 like)
- BTG3 (BTG anti-proliferation factor 3)
- C5AR1 (complement C5a receptor 1)
- CCNL1 (cyclin L1)
- CDC42BPA (CDC42 binding protein kinase alpha)
- CHI3L1 (chitinase 3 like 1)
- COXFA4L2 (cytochrome c oxidase hypoxia associated subunit FA4L2)
- CTBS (chitobiase)
- CTSZ (cathepsin Z)
- CTTN (cortactin)
- CXCL13 (C-X-C motif chemokine ligand 13)
- CXCL8 (C-X-C motif chemokine ligand 8)
- DDIT3 (DNA damage inducible transcript 3)
- DDIT4 (DNA damage inducible transcript 4)
- DUSP1 (dual specificity phosphatase 1)
- EGR1 (early growth response 1)
- EGR2 (early growth response 2)
- EGR3 (early growth response 3)
- ENO2 (enolase 2)
- EPHA3 (EPH receptor A3)
- FASN (fatty acid synthase)
- FOS (Fos proto-oncogene, AP-1 transcription factor subunit)
- FOSB (FosB proto-oncogene, AP-1 transcription factor subunit)
- GAGE3
- GPNMB (glycoprotein nmb)
- HCAR3 (hydroxycarboxylic acid receptor 3)
- HERPUD1 (homocysteine inducible ER protein with ubiquitin like domain 1)
- HK2 (hexokinase 2)
- HLA-DQA1 (major histocompatibility complex, class II, DQ alpha 1)
- HMOX1 (heme oxygenase 1)
- HSPA1A (heat shock protein family A (Hsp70) member 1A)
- HSPA6 (heat shock protein family A (Hsp70) member 6)
- IFI27 (interferon alpha inducible protein 27)
- IL1R1 (interleukin 1 receptor type 1)
- INSIG1 (insulin induced gene 1)
- JUN (Jun proto-oncogene, AP-1 transcription factor subunit)
- JUND (JunD proto-oncogene, AP-1 transcription factor subunit)
- KDM3A (lysine demethylase 3A)
- KDM6B (lysine demethylase 6B)
- KLF4 (KLF transcription factor 4)
- KLF6 (KLF transcription factor 6)
- KLHL24 (kelch like family member 24)
- LDLR (low density lipoprotein receptor)
- MAFF (MAF bZIP transcription factor F)
- MAGEA3 (MAGE family member A3)
- MAGEA6 (MAGE family member A6)
- MME (membrane metalloendopeptidase)
- MMP9 (matrix metallopeptidase 9)
- MXI1 (MAX interactor 1, dimerization protein)
- NDRG1 (N-myc downstream regulated 1)
- NEAT1 (nuclear paraspeckle assembly transcript 1)
- NEBL (nebulette)
- NEFH (neurofilament heavy chain)
- NFIL3 (nuclear factor, interleukin 3 regulated)
- NPC1 (NPC intracellular cholesterol transporter 1)
- NR4A1 (nuclear receptor subfamily 4 group A member 1)
- NR4A2 (nuclear receptor subfamily 4 group A member 2)
- NUPR1 (nuclear protein 1, transcriptional regulator)
- P4HA1 (prolyl 4-hydroxylase subunit alpha 1)
- P4HA2 (prolyl 4-hydroxylase subunit alpha 2)
- PECR (peroxisomal trans-2-enoyl-CoA reductase)
- PELI1 (pellino E3 ubiquitin protein ligase 1)
- PER1 (period circadian regulator 1)
- PGK1 (phosphoglycerate kinase 1)
- PHLDA2 (pleckstrin homology like domain family A member 2)
- PIGA (phosphatidylinositol glycan anchor biosynthesis class A)
- PLOD2 (procollagen-lysine,2-oxoglutarate 5-dioxygenase 2)
- PMAIP1 (phorbol-12-myristate-13-acetate-induced protein 1)
- PPP1R15A (protein phosphatase 1 regulatory subunit 15A)
- PTGS2 (prostaglandin-endoperoxide synthase 2)
- RB1CC1 (RB1 inducible coiled-coil 1)
- RGCC (regulator of cell cycle)
- RGS1 (regulator of G protein signaling 1)
- RHOB (ras homolog family member B)
- RIOK3 (RIO kinase 3)
- RUBCNL (rubicon like autophagy enhancer)
- SCD (stearoyl-CoA desaturase)
- SCGB1D2 (secretoglobin family 1D member 2)
- SDC2 (syndecan 2)
- SLC1A1 (solute carrier family 1 member 1)
- SLC1A4 (solute carrier family 1 member 4)
- SLC25A36 (solute carrier family 25 member 36)
- SLC2A3 (solute carrier family 2 member 3)
- SNAI2 (snail family transcriptional repressor 2)
- TFDP2 (transcription factor Dp-2)
- TFRC (transferrin receptor)
- TMEM45A (transmembrane protein 45A)
- TSC22D3 (TSC22 domain family member 3)
- TUSC3 (tumor suppressor candidate 3)
- UCP2 (uncoupling protein 2)
- VEGFA (vascular endothelial growth factor A)
- WSB1 (WD repeat and SOCS box containing 1)
- ZC2HC1A (zinc finger C2HC-type containing 1A)
- ZFP36 (ZFP36 zinc finger CCCH-type)
- ZNF589 (zinc finger protein 589)

Decreased expression (79):
- TFPI2 (tissue factor pathway inhibitor 2)
- NKG7 (natural killer cell granule protein 7)
- DEFA5 (defensin alpha 5)
- PRKAG2 (protein kinase AMP-activated non-catalytic subunit gamma 2)
- NTS (neurotensin)
- FLT3 (fms related receptor tyrosine kinase 3)
- PPP3CA (protein phosphatase 3 catalytic subunit alpha)
- PIK3C2B (phosphatidylinositol-4-phosphate 3-kinase catalytic subunit type 2 beta)
- GATA2 (GATA binding protein 2)
- CCL5 (C-C motif chemokine ligand 5)
- ENC1 (ectodermal-neural cortex 1)
- TLE4 (TLE family member 4, transcriptional corepressor)
- HMGA2 (high mobility group AT-hook 2)
- MYBL1 (MYB proto-oncogene like 1)
- KANK2 (KN motif and ankyrin repeat domains 2)
- TGFBR2 (transforming growth factor beta receptor 2)
- ID1 (inhibitor of DNA binding 1)
- ADO (2-aminoethanethiol dioxygenase)
- BEX1 (brain expressed X-linked 1)
- SKP2 (S-phase kinase associated protein 2)
- DUSP22 (dual specificity phosphatase 22)
- SACS (sacsin molecular chaperone)
- CLU (clusterin)
- SERPINB9 (serpin family B member 9)
- SFRP1 (secreted frizzled related protein 1)
- CRYBG1 (crystallin beta-gamma domain containing 1)
- FABP4 (fatty acid binding protein 4)
- POLG2 (DNA polymerase gamma 2, accessory subunit)
- TSKU (tsukushi, small leucine rich proteoglycan)
- FKBP11 (FKBP prolyl isomerase 11)
- CDH2 (cadherin 2)
- PIP4K2B (phosphatidylinositol-5-phosphate 4-kinase type 2 beta)
- HOPX (HOP homeobox)
- CDC25A (cell division cycle 25A)
- IL6ST (interleukin 6 cytokine family signal transducer)
- CAST (calpastatin)
- CRIP1 (cysteine rich protein 1)
- HLA-B (major histocompatibility complex, class I, B)
- MGAT2 (alpha-1,6-mannosyl-glycoprotein 2-beta-N-acetylglucosaminyltransferase)
- NPY (neuropeptide Y)
- GABRP (gamma-aminobutyric acid type A receptor subunit pi)
- CAMK2N1 (calcium/calmodulin dependent protein kinase II inhibitor 1)
- RBP1 (retinol binding protein 1)
- HLA-C (major histocompatibility complex, class I, C)
- VCAN (versican)
- UPK1B (uroplakin 1B)
- ARHGEF6 (Rac/Cdc42 guanine nucleotide exchange factor 6)
- LMO2 (LIM domain only 2)
- H2AX (H2A.X variant histone)
- PDHB (pyruvate dehydrogenase E1 subunit beta)
- MED13 (mediator complex subunit 13)
- KRT7 (keratin 7)
- SMAD7 (SMAD family member 7)
- NRIP1 (nuclear receptor interacting protein 1)
- MBNL2 (muscleblind like splicing regulator 2)
- DEFB1 (defensin beta 1)
- MARCKS (myristoylated alanine rich protein kinase C substrate)
- TXNDC9 (thioredoxin domain containing 9)
- BAMBI (BMP and activin membrane bound inhibitor)
- KANK1 (KN motif and ankyrin repeat domains 1)
- PLAC8 (placenta associated 8)
- RBPMS (RNA binding protein, mRNA processing factor)
- CA12 (carbonic anhydrase 12)
- RRP1B (ribosomal RNA processing 1B)
- UCHL1 (ubiquitin C-terminal hydrolase L1)
- CCL2 (C-C motif chemokine ligand 2)
- ACSL5 (acyl-CoA synthetase long chain family member 5)
- OXTR (oxytocin receptor)
- PPP2R5C (protein phosphatase 2 regulatory subunit B'gamma)
- RPA3 (replication protein A3)
- RASSF2 (Ras association domain family member 2)
- GADD45B (growth arrest and DNA damage inducible beta)
- CEACAM6 (CEA cell adhesion molecule 6)
- ELK3 (ETS transcription factor ELK3)
- SOX11 (SRY-box transcription factor 11)
- SERPINE2 (serpin family E member 2)
- HOXA5 (homeobox A5)
- ID2 (inhibitor of DNA binding 2)
- ERLIN2 (ER lipid raft associated 2)
